Organism: Homo sapiens
Source: Enrichr library HDSigDB Human 2021
Set type: gene signatures collected for Huntington's disease research
Resource: https://www.hdinhd.org/

Genes (971):
ABCB7, ABCF1, ABCG2, ABHD17B, ABI2, ABLIM1, ABLIM2, ACO2, ACTB, ACTN4, ACVR1, ADCY5, ADCY9, ADGRB3, ADGRL2, ADIPOR2, ADK, AFAP1L1, AFTPH, AGBL4, AGFG1, AIDA, AIG1, AK3, AKAP12,
AKAP13, AKAP6, AKAP8, AKAP8L, AKAP9, ALAS1, ALCAM, AMBRA1, AMFR, ANAPC1, ANK2, ANK3, ANKH, ANKRD11, ANKRD13A, ANKRD13C, ANKRD17, ANXA3, AP3S1, APBB2, APH1A, APLP2, APOE, ARF1, ARF5,
ARGLU1, ARHGAP29, ARHGAP31, ARHGAP32, ARHGDIA, ARHGEF3, ARID1B, ARID4B, ARL15, ARL2BP, ARPC1A, ASAP1, ASH1L, ASIC2, ATAT1, ATF2, ATOX1, ATP5F1A, ATP6V0A1, ATP6V0B, ATP6V1D, ATP6V1G1, ATXN10, AUTS2, B2M,
B3GALT1, B3GAT3, B4GALT1, BABAM2, BAZ2B, BBS7, BCAR3, BCAS3, BCL2, BCL9, BCLAF3, BDP1, BIRC6, BMPR2, BNIP3L, BRD1, BRD2, BRINP1, BSG, BTAF1, BTBD7, BTBD9, BTRC, CAB39L, CABLES1,
CACNA1B, CACNA1E, CACNB2, CADM1, CADM2, CALM1, CALU, CAMK2D, CAMK2N1, CAMK4, CAMSAP2, CANX, CAP1, CAPN2, CBX3, CCDC141, CCDC88A, CCDC91, CCNL2, CCNT1, CCNT2, CCNY, CCNYL1, CCNYL2, CCNYL3,
CCSER1, CCSER2, CDC37L1, CDC42BPA, CDC42BPB, CDC42EP3, CDH10, CDH18, CDH2, CDH8, CDK13, CDK14, CDK19, CDK8, CEBPG, CELF2, CELF4, CEP112, CFAP36, CFDP1, CHCHD10, CHGB, CHIC2, CHM, CHORDC1,
CHST11, CHSY3, CKB, CLASP2, CLDN11, CLIC4, CLTC, CLU, CMSS1, CNBP, CNOT2, CNOT7, CNST, CNTN1, CNTN4, CNTN5, CNTNAP2, CNTNAP5, COBLL1, COG5, COL4A1, COLGALT1, COP1, COPE, CORO2B,
COX6A1, COXFA4, CPE, CPSF6, CR1, CR1L, CREBBP, CREBRF, CRIP2, CSAD, CSDE1, CSGALNACT1, CSMD1, CSMD2, CSMD3, CSNK1A1, CSNK1G1, CSNK1G3, CST3, CTIF, CTNNA1, CTNNA2, CTNNB1, CTNND2, CTTN,
CTTNBP2, CTTNBP2NL, CUL1, CUX1, CWC27, CYB5B, CYRIB, DCAF6, DCC, DCLK2, DCUN1D2, DDX17, DDX3X, DDX3Y, DDX5, DDX50, DEGS1, DENND5B, DGKA, DGKB, DGKZ, DHX57, DIAPH2, DIP2C, DLC1,
DLG1, DLG2, DLGAP1, DLGAP2, DNM2, DNM3, DOCK1, DOT1L, DST, DUSP11, DUSP16, DUSP3, DYNC1LI2, DYNLL1, DYNLT2, EBF1, ECE1, ECI2, EEF2, EFNA5, EFR3B, EIF4B, EIF4H, EML6, ENAH,
ENTPD1, EOGT, EPB41L2, EPC1, EPG5, EPHA4, ERBB4, ERBIN, ERC2, ERCC6L2, ESYT2, ETV6, EVL, EXOC6B, EXTL3, EYA3, FAF1, FAM117B, FAM13A, FAM20A, FAM219B, FARP1, FAT3, FAU, FBXL17,
FBXL3, FBXL7, FBXO11, FERMT2, FEZ1, FGF14, FIP1L1, FLI1, FLRT2, FNBP1L, FOXN3, FRMD4A, FRMD5, FRY, FRYL, FTH1, FTL, FUBP1, FUT8, G3BP1, GABARAPL1, GABARAPL3, GABPB1, GABPB2, GALNT1,
GALNT13, GARRE1, GATM, GBF1, GCNT2, GHITM, GLS, GMCL1, GMCL2, GNAI2, GNAL, GNAQ, GNAS, GNB1, GOLGA2, GOLGA4, GOLGB1, GOLPH3, GPATCH2, GPATCH8, GPC5, GPCPD1, GPD2, GPHN, GPR88,
GRIA2, GRIA3, GRID1, GRID2, GRIK2, GRIN2A, GRM3, GRM5, GSK3A, GSTM1, GSTM2, GSTM5, GTF2I, GUCY1A1, GUCY1A2, H3-3A, H3-5, HDAC8, HDAC9, HEATR6, HIGD1A, HIVEP2, HLF, HNRNPC, HNRNPCL1,
HNRNPCL2, HNRNPCL4, HNRNPF, HNRNPH3, HNRNPL, HP1BP3, HS2ST1, HSP90AB1, HSP90AB3P, HSPA4L, HSPA8, ICE1, ID3, IER5, IFNAR2, IFT20, IL1RAPL1, IMMP2L, IMPACT, IMPDH1, INF2, INO80D, INSR, INTS8, IQSEC2,
IRAK1, IRF2, IRF2BPL, ISYNA1, ITFG1, ITGA6, ITIH5, ITPKB, ITPR2, JAM2, JCAD, JMJD1C, JUN, JUNB, JUND, KANK3, KANSL1L, KAT2B, KAT6A, KCND2, KCNIP4, KCNMA1, KCNQ1, KCNQ3, KCNQ5,
KCTD16, KCTD3, KDELR1, KDM6A, KHDRBS1, KIAA1328, KIDINS220, KIF13A, KIRREL3, KITLG, KLF7, KLF9, KLHL2, KLHL7, KMT2A, KMT2C, KPNA1, KRIT1, LARP1, LARP4B, LBR, LCOR, LHFPL3, LIFR, LIMCH1,
LNPEP, LPCAT3, LPGAT1, LRBA, LRFN5, LRMDA, LRP10, LRP1B, LRRC41, LRRC4C, LRRC7, LRRK2, LRRN3, LRRTM4, LSAMP, LSM6, LTBP4, LUC7L2, LUZP1, LY6E, MACF1, MAFG, MAGI2, MAGI3, MAL,
MAN1A1, MAOA, MAP2, MAP2K4, MAP3K20, MAP4, MAPK14, MATR3, MBD5, MBLAC2, MBP, MBTD1, MBTPS2, MCC, MCL1, MCMBP, MCU, MDGA2, MDN1, MED1, MED13, MED13L, MEF2A, MGAT4C, MIDN,
MIER1, MIPOL1, MLLT3, MOBP, MOG, MPC1, MPHOSPH8, MPPED2, MPRIP, MPV17L, MSL2, MSN, MT-ATP6, MT-CO1, MT-CO3, MT-ND1, MT-ND2, MT1X, MT2A, MTDH, MTSS1, MXD4, MYCBP2, MYL12A, MYL12B,
MYL6, MYO10, MYO18A, MYO1D, MYRIP, NALCN, NAV2, NAV3, NBR1, NCAM1, NCKAP1, NCOR2, NDN, NDRG1, NDRG4, NDST3, NDUFA2, NDUFB9, NDUFC2, NDUFC2-KCTD14, NEBL, NEDD9, NEGR1, NEMF, NET1,
NFIA, NFIC, NFKBIA, NHS, NIBAN2, NKAIN2, NLGN1, NME7, NOL11, NOL7, NOS1AP, NOTCH1, NOVA2, NPAS2, NPEPPS, NR6A1, NRAS, NRG1, NRG3, NRXN3, NSMCE2, NT5C2, NTM, NTRK3, NUFIP2,
NUTF2, NXN, NXPE2, ODF2, OPHN1, OSBPL1A, OSBPL9, OTUD7B, PAFAH1B1, PAK3, PAN3, PAPOLA, PARD3, PBX1, PCDH9, PCM1, PCP4L1, PCSK1N, PDE10A, PDE4B, PDE4D, PDGFB, PDLIM5, PDP1, PDS5A,
PDZD2, PEA15, PEBP1, PENK, PER1, PGAM1, PGAM4, PHACTR1, PHACTR4, PHF14, PHF21A, PHF3, PHF8, PHIP, PHKB, PHLPP1, PIAS1, PICALM, PIGK, PIP5K1A, PIR, PITPNC1, PKM, PKP4, PLAT,
PLCG1, PLEC, PLEKHA5, PLEKHH2, PLP1, PLPP6, PLPPR1, PLPPR4, PNISR, PNKD, PODXL, POMP, POR, PPARD, PPFIBP1, PPM1B, PPM1L, PPP1CB, PPP1R11, PPP1R15B, PPP1R2, PPP1R2B, PPP1R2P1, PPP2R5A, PRDM5,
PREX2, PRKAG1, PRKAG2, PRKAR2B, PRKCE, PRKD1, PRP4K, PRPF38B, PRPF8, PSAP, PSEN1, PSMC3, PSMD8, PSME1, PSME4, PTK2, PTK2B, PTMA, PTMS, PTN, PTPN12, PTPRA, PTPRD, PTPRF, PTPRJ,
PTPRM, PTPRN2, PTPRR, PUM1, QTMAN, R3HDM2, RAB14, RAB18, RAB1A, RAB22A, RAB2A, RAB31, RAB40C, RAB5C, RABEP1, RAD23B, RALGAPA1, RALYL, RANBP9, RAPGEF1, RAPGEF2, RAPGEF4, RASAL2, RASGRP3, RASSF8,
RBFOX1, RBKS, RBM33, RBM39, RBM6, RBMS1, RCOR1, REEP1, REV3L, RFX3, RFX7, RGCC, RGS4, RGS9, RHOA, RHOB, RHOBTB1, RIMS1, RIN2, RNF19A, RNF216, RNF38, RNPEP, ROBO1, ROBO2,
ROCK2, RPL18, RPL23, RPL24, RPL26, RPL26L1, RPL27A, RPL28, RPL3, RPL34, RPL35A, RPL6, RPN1, RPS10, RPS15, RPS16, RPS23, RPS25, RPS27A, RPS3, RPS3A, RPS4X, RPS5, RPS6, RPS6KA5,
RPS8, RPSA, RPSA2, RRP1, RSF1, RSRC1, RTN1, RYBP, RYK, RYR2, RYR3, S100A13, SAFB2, SAMD12, SAMTOR, SAP30BP, SAR1B, SARNP, SCAF11, SCD, SCFD1, SCG5, SCMH1, SCN2A, SCN4B,
SDF4, SEC61A2, SELENOK, SELENOP, SEMA3E, SEMA6A, SEMA6D, SEMA7A, SENP6, SERBP1, SERF2, SESN1, SESN3, SETD2, SETD7, SEZ6, SF3B1, SGCZ, SH3BP4, SHANK3, SHROOM2, SIPA1L3, SIRT2, SKIL, SLAIN1,
SLC1A1, SLC22A17, SLC25A3, SLC25A4, SLC25A5, SLC2A1, SLC30A1, SLC30A5, SLC4A4, SLC6A1, SLC6A6, SLC7A1, SLCO1C1, SLX4IP, SMAD1, SMARCA5, SMC6, SNTG1, SNX10, SNX3, SOCS5, SORBS1, SORBS2, SORCS1, SOS2,
SOX13, SOX5, SPARC, SPARCL1, SPATS2, SPIDR, SPPL2A, SPRED2, SPTAN1, SREK1, SRGAP3, SRPK2, SRRM2, SRSF5, SRSF7, SSB, SSBP2, SSH1, SSRP1, ST3GAL1, ST3GAL4, ST3GAL6, ST6GALNAC3, ST6GALNAC5, STAG1,
STAG2, STARD9, STIM1, STK10, STK3, STK38, STOX2, STXBP6, SUGP2, SUMO2, SUPT6H, SUSD6, SVIL, SYNE2, SYNM, SYT1, TAB2, TAF1, TAF1B, TAF1L, TAMALIN, TARDBP, TAX1BP1, TBC1D12, TBC1D23,
TBC1D4, TBC1D5, TBCK, TCEAL9, TCERG1, TCF12, TCF7L2, TEAD1, TECR, TEK, TENM4, TET2, THOC2, THRB, THSD7A, TIA1, TIMM9, TIMP3, TJP1, TJP2, TLE4, TLK2, TM6SF1, TMA7, TMA7B,
TMBIM6, TMCO1, TMED9, TMEFF2, TMEM158, TMEM178B, TMEM245, TMEM50A, TMEM59, TMSB4X, TMTC2, TNKS, TNRC6A, TOR1AIP1, TOX4, TPR, TRIP11, TRPS1, TSC22D1, TSC22D3, TSHZ2, TSHZ3, TSPAN13, TSPAN7, TSPAN9,
TTC14, TTR, TUBB, UBAP2L, UBB, UBC, UBE2D2, UBE2D3, UBE2E2, UBE2G1, UBE2H, UBE2M, UBE2O, UBE3A, UBN1, UBR1, UBR3, UCHL5, UQCRQ, USP25, USP45, USP46, USP47, USP9X, USP9Y,
UTY, VAPB, VCF1, VMP1, VPS36, VRK3, WASF2, WDPCP, WIPF1, WNK1, WWP1, XKR4, YPEL2, YWHAB, YWHAH, YWHAZ, ZBTB20, ZBTB7A, ZC3H7A, ZDHHC18, ZEB1, ZFAND3, ZFP2, ZFP36L1, ZFX,
ZFYVE9, ZHX3, ZKSCAN3, ZKSCAN4, ZMYM5, ZMYND11, ZMYND8, ZNF148, ZNF207, ZNF266, ZNF346, ZNF398, ZNF561, ZNF562, ZNF644, ZNF652, ZNF654, ZNF704, ZNF804A, ZNF878, ZRANB2

Gene set: Genes Changed In Endothelial Cells Of zQ175DN Vs WT PMID32681824
Study: PMID:32681824
